# GSE175920 4 V 3 NMDA MOUSE

Organism: Mus musculus
Source: Enrichr library RummaGEO DrugPerturbations 2025
Set type: genes differentially expressed after treatment with a drug or compound
Resource: https://rummageo.com/

Up-regulated or higher (185):
Msantd7 Rassf1 Arc Ovca2 Htr3b Nppc Slc38a6 Sox9 Plk3 Fnbp1l Otud1 Nap1l5 Txndc11 Pnrc1 Rgs2 Foxg1 Gpr171 Pmaip1 Adamts1 Homer1 Gadd45b Rasgef1b Shisa2 Snu13 Tsku
Ifrd1 Tal1 Nr4a1 Taf13 Egr4 Cited2 Klf5 Magel2 Per1 Ptgs2 Egr2 Dnajb4 Nr4a3 Erf Ddx3x Nefl Tra2b Gcnt4 Sgk1 Midn Spry2 Mafk Ptbp1 Btg3 Ccn1
Zbtb10 Coq10b Arih2 Plk2 Egr3 Kdm6b Dnajb9 Egr1 Grxcr2 Zfp281 Spty2d1 Tsc22d2 ZNF184 Sdcbp Fosl1 Chka Maff Rgs16 Mknk2 Gadd45g Slc20a1 Topors Rasl11a Tsc22d1 Hspa14
Lrrc4 Insig1 Dnajb1 Ptma Mideas Fgf5 Rbm3 Fbxo33 Rgs4 Omg Dipk2a Sik1 Rps27a Noct Slc2a3 Sox4 Errfi1 Hmgcr Junb Kif1b Cwc25 Pnn H3-3B Gmppb Ier2
Csrnp1 Cdkn1b Btg2 Leng8 Atf4 Fos Hnrnpa2b1 Ppp1r15a Pim3 Lurap1l Irs2 Pcdh8 Irf2bp2 Ascl1 Jund Nfkbiz Eif5a Zfand5 Tinf2 Nedd9 Mcl1 Dusp1 Lrrtm1 Esyt1 Nfil3
Gla Irf2bpl Sertad3 Atf3 Siah2 Arl4d Nr4a2 Taf7 Ppp1r10 Hic1 Lhx5 Arf4 Cebpb Rtl5 Neurod6 Kcnj2 Nfkbid Ddx5 Slc16a1 Klf16 Peg10 Impdh2 Btg1 B3galt2 Klf4
Emd Ccnl1 Zfp622 Arl5b Flrt3 Cbx8 Jun Lmbr1l Rpl22l1 B4galt1 Sertad2 Dusp6 Trib1 Mex3b Tiparp Stil Cenpl Rnd3 Srf Nop53 Cbx4 Grin3a Ccno Ier5 Tob1
Fosb Ppp1r15b Snx18 Npas4 Bmp2 Gpr19 Lysmd3 Klf6 Dusp5 Sap18

Down-regulated or lower (45):
- Zfp329 (zinc finger protein 329)
- Exoc8 (exocyst complex component 8)
- Zfp689 (zinc finger protein 689)
- Tigd5 (tigger transposable element derived 5)
- Grm7 (glutamate receptor, metabotropic 7)
- Yod1 (YOD1 deubiquitinase)
- Sprtn (SprT-like N-terminal domain)
- Prkaa1 (protein kinase, AMP-activated, alpha 1 catalytic subunit)
- Klf10 (Kruppel-like transcription factor 10)
- Zswim6 (zinc finger SWIM-type containing 6)
- Champ1 (chromosome alignment maintaining phosphoprotein 1)
- Dyrk3 (dual-specificity tyrosine phosphorylation regulated kinase 3)
- Zbed4 (zinc finger, BED type containing 4)
- Zbtb39 (zinc finger and BTB domain containing 39)
- Zbtb43 (zinc finger and BTB domain containing 43)
- Zfp518a (zinc finger protein 518A)
- ZNF839
- Lig4 (ligase IV, DNA, ATP-dependent)
- Rbak (RB-associated KRAB zinc finger)
- Zscan2 (zinc finger and SCAN domain containing 2)
- Zkscan4 (zinc finger with KRAB and SCAN domains 4)
- Sfpq (splicing factor proline/glutamine rich (polypyrimidine tract binding protein associated))
- Dll1 (delta like canonical Notch ligand 1)
- Map10 (microtubule-associated protein 10)
- ZNF606
- Zfp128 (zinc finger protein 128)
- Slc30a1 (solute carrier family 30 (zinc transporter), member 1)
- Ier5l (immediate early response 5-like)
- Zfp319 (zinc finger protein 319)
- Zfp12 (zinc finger protein 12)
- Rbm5 (RNA binding motif protein 5)
- Zbtb26 (zinc finger and BTB domain containing 26)
- Zfp786 (zinc finger protein 786)
- Ccdc71 (coiled-coil domain containing 71)
- Pard6b (par-6 family cell polarity regulator beta)
- Cbx2 (chromobox 2)
- Zkscan14 (zinc finger with KRAB and SCAN domains 14)
- ZNF646
- Mrgbp (MRG/MORF4L binding protein)
- Exo5 (exonuclease 5)
- Zfp518b (zinc finger protein 518B)
- ZNF280B
- Cstf2t (cleavage stimulation factor, 3' pre-RNA subunit 2, tau)
- Ccnj (cyclin J)
- Kcnk10 (potassium channel, subfamily K, member 10)

Study: GSE175920
